# Imiquimod (hydrochloride)_NCI-H1792

Organism: Homo sapiens
Source: Harmonizome dataset Tahoe Therapeutics Tahoe 100M Perturbation Atlas
Set type: drug perturbation
Association: gene-drug perturbation associations by differential expression of gene following drug perturbation
Measurement: gene expression by RNA-seq

Imiquimod (hydrochloride) perturbation in NCI-H1792 cell line (Tahoe Therapeutics)

Increased expression (100):
- GPRC5A (G protein-coupled receptor class C group 5 member A)
- NAMPT (nicotinamide phosphoribosyltransferase)
- SMAD3 (SMAD family member 3)
- FNDC3B (fibronectin type III domain containing 3B)
- SOD2 (superoxide dismutase 2)
- NAV2 (neuron navigator 2)
- GRB10 (growth factor receptor bound protein 10)
- HIF1A (hypoxia inducible factor 1 subunit alpha)
- PCBP2 (poly(rC) binding protein 2)
- ELL2 (elongation factor for RNA polymerase II 2)
- TGM2 (transglutaminase 2)
- HIVEP2 (HIVEP zinc finger 2)
- EFNA5 (ephrin A5)
- PRELID2 (PRELI domain containing 2)
- FAM20C (FAM20C golgi associated secretory pathway kinase)
- DOCK5 (dedicator of cytokinesis 5)
- TRIO (trio Rho guanine nucleotide exchange factor)
- NPC1 (NPC intracellular cholesterol transporter 1)
- EEF2 (eukaryotic translation elongation factor 2)
- ABCA1 (ATP binding cassette subfamily A member 1)
- FAM13A (family with sequence similarity 13 member A)
- ATP13A3 (ATPase 13A3)
- SLC6A6 (solute carrier family 6 member 6)
- MYH9 (myosin heavy chain 9)
- UBR5 (ubiquitin protein ligase E3 component n-recognin 5)
- PPFIBP1 (PPFIB scaffold protein 1)
- FHIP1A (FHF complex subunit HOOK interacting protein 1A)
- RBM39 (RNA binding motif protein 39)
- RPL3 (ribosomal protein L3)
- CTNND1 (catenin delta 1)
- KMT2C (lysine methyltransferase 2C)
- PFKP (phosphofructokinase, platelet)
- NGLY1 (N-glycanase 1)
- ZEB2 (zinc finger E-box binding homeobox 2)
- PDE4D (phosphodiesterase 4D)
- RAB8B (RAB8B, member RAS oncogene family)
- ZFC3H1 (zinc finger C3H1-type containing)
- HUWE1 (HECT, UBA and WWE domain containing E3 ubiquitin protein ligase 1)
- KDM2A (lysine demethylase 2A)
- VMP1 (vacuole membrane protein 1)
- NFAT5 (nuclear factor of activated T cells 5)
- DSCAM (DS cell adhesion molecule)
- ARRDC3 (arrestin domain containing 3)
- SS18 (SS18 subunit of BAF chromatin remodeling complex)
- RERE (arginine-glutamic acid dipeptide repeats)
- EGFR (epidermal growth factor receptor)
- SLTM (SAFB like transcription modulator)
- ANKRD36 (ankyrin repeat domain 36)
- USP34 (ubiquitin specific peptidase 34)
- PICALM (phosphatidylinositol binding clathrin assembly protein)
- TNIP1 (TNFAIP3 interacting protein 1)
- ATXN1 (ataxin 1)
- MAP4K4 (mitogen-activated protein kinase kinase kinase kinase 4)
- ITGB1 (integrin subunit beta 1)
- STK38L (serine/threonine kinase 38 like)
- UBA6 (ubiquitin like modifier activating enzyme 6)
- HELZ (helicase with zinc finger)
- B4GALT5 (beta-1,4-galactosyltransferase 5)
- AGFG1 (ArfGAP with FG repeats 1)
- KDM6A (lysine demethylase 6A)
- MSN (moesin)
- AHR (aryl hydrocarbon receptor)
- SAMD4A (sterile alpha motif domain containing 4A)
- NBAS (NBAS subunit of NRZ tethering complex)
- PJA2 (praja ring finger ubiquitin ligase 2)
- RUNX2 (RUNX family transcription factor 2)
- ABI1 (abl interactor 1)
- GALNT2 (polypeptide N-acetylgalactosaminyltransferase 2)
- SRRM2 (serine/arginine repetitive matrix 2)
- ESYT2 (extended synaptotagmin 2)
- GALNT18 (polypeptide N-acetylgalactosaminyltransferase 18)
- WAC (WW domain containing adaptor with coiled-coil)
- CEP250 (centrosomal protein 250)
- APLP2 (amyloid beta precursor like protein 2)
- RBMS3 (RNA binding motif single stranded interacting protein 3)
- PELI1 (pellino E3 ubiquitin protein ligase 1)
- CXCL5 (C-X-C motif chemokine ligand 5)
- RUNX1 (RUNX family transcription factor 1)
- SIPA1L1 (signal induced proliferation associated 1 like 1)
- ESCO1 (establishment of sister chromatid cohesion N-acetyltransferase 1)
- SPRED2 (sprouty related EVH1 domain containing 2)
- UBAP2L (ubiquitin associated protein 2 like)
- ZNRF1 (zinc and ring finger 1)
- HSP90AB1 (heat shock protein 90 alpha family class B member 1)
- WWTR1 (WW domain containing transcription regulator 1)
- FLNB (filamin B)
- SIK3 (SIK family kinase 3)
- CHD1 (chromodomain helicase DNA binding protein 1)
- KLF7 (KLF transcription factor 7)
- RANBP2 (RAN binding protein 2)
- DYNC1H1 (dynein cytoplasmic 1 heavy chain 1)
- RBM33 (RNA binding motif protein 33)
- YEATS2 (YEATS domain containing 2)
- ECPAS (Ecm29 proteasome adaptor and scaffold)
- PARP8 (poly(ADP-ribose) polymerase family member 8)
- BACE2 (beta-secretase 2)
- STRN3 (striatin 3)
- ARHGEF12 (Rho guanine nucleotide exchange factor 12)
- SEC23A (SEC23 homolog A, COPII component)
- ANO6 (anoctamin 6)

Decreased expression (100):
GAPDH, VIM, TMSB10, FTL, RPLP1, PTMA, RPL35A, RPS19, S100A6, TPT1, MT2A, RPS8, IER3, HSPA5, EIF1, RPS6, RPL34, RPS21, TFPI2, FN1, TIMP1, NAP1L1, RPS12, RPS29, RPL31,
HSP90B1, RPLP2, RPLP0, RPL36, S100A10, RPS24, RPL32, GLCCI1, NRG1, RPL23, RPL19, RPL37A, B2M, RPL12, RPL28, ANKRD28, CYP1B1, MARCKS, HMGA2, RPL17-C18orf32, RPS25, GNAS, CDH13, RPL5, RPS3,
RPL37, DPYD, LOC102724023, COXFA4L3, TMSB4X, RPL11, RPS16, CXCL8, RPL9, CD55, WSB1, BTG1, SERPINE2, RPS27, RPS5, RPS13, EGR1, SLC38A1, PNRC1, S100A9, ENO1, RPS11, VDAC1, HLA-B, SOS1,
LGALS1, KPNB1, DDIT3, SEC61G, RABGEF1, RPL7A, RPS14, FTH1, ITPR1, RPL38, RPS23, SYT1, ANXA2, STC1, RPS17, IFI6, HMGA1, RPL26, RAB1A, ACTG1, CCNI, TMEM263, TM4SF1, PFN1, LMNA
